DUSP16
Homo sapiens, Harmonizome dataset LINCS L1000 CMAP CRISPR Knockout Consensus Signatures

dual specificity phosphatase 16. This gene encodes a mitogen-activated protein kinase phosphatase that is a member of the dual specificity protein phosphatase subfamily. These phosphatases inactivate their target kinases by dephosphorylating both the phosphoserine/threonine and phosphotyrosine residues. The encoded protein specifically regulates the c-Jun amino-terminal kinase (JNK) and extracellular signal-regulated kinase (ERK) pathways.[provided by RefSeq, May 2010] (NCBI Entrez Gene Database, 80824)

Link: https://ncbi.nlm.nih.gov/gene/80824
Set type: gene perturbation
Association: gene-gene associations by differential expression of gene A following perturbation of gene B
Measurement: gene expression by L1000 assay

Increased expression (249):
RPS4Y1, AURKB, ACKR3, FABP4, TMEM176B, CADM1, MTUS1, AOPEP, MGLL, RGCC, EMP2, KLF6, SLCO4A1, L1CAM, BMP2, MAGEA3, HSPA1A, CD163, ALDH1A1, GPNMB, RNF130, MYBL2, C1QA, KLK10, GREM1,
CSK, BMP4, KRT13, EEF1A2, C1QB, PDZD2, DST, EIF4G1, BTBD3, PFKFB3, SLC38A1, HSPB8, LIMCH1, S100P, MECOM, PAFAH1B1, EPB41L3, KLF5, ACTN4, MAP7, CLCA2, MFAP5, IGSF3, RGS5, ABLIM1,
DRAM1, CYB5R2, CLEC2B, S100A8, RETREG1, GLUL, LAMB3, ASPN, CUX1, SGK1, MET, PON3, PSCA, PMM2, DSC2, VSIG4, GPX3, GET1, SFTPB, RBPJ, ETS2, SERPINB5, HSPB1, SCD, TULP3,
PXDN, SLPI, CAV1, TFRC, MOXD1, RAD23A, CFH, DOCK9, SLC31A2, KDM5D, ARNT2, EIF5A, MAGEA12, CSRP2, PRAME, GAB2, MYO5C, TNS1, ACADVL, SCNN1A, SPRR3, UCP2, ADAMTSL3, OLFML2A, NDC80,
FOSB, FIS1, FZD10, GPR87, SPRR1B, MCM2, HMGCS1, NEBL, CCNA2, SPRR2B, FARSA, ANOS1, MGAT4B, PTCH1, TPBG, EIF4H, CD40, MMP2, IFRD2, SPRR1A, MYO1D, PBK, NRN1, ADGRG6, TRIP13,
NCAPD2, IL36G, MCM7, INSR, CXCL9, CARMIL1, SLC43A3, DHRS3, APOLD1, STK10, EGFL6, TCIM, KIF23, AHNAK2, AMDHD2, FUT1, SNX7, PPL, CSF1R, CDH5, EPHA2, KLF4, CD14, ST6GALNAC2, WASHC5,
BCAP31, WIPI1, EGR1, KLF7, HSPA2, RBM5, IRAK1, RUNX1T1, PNN, DSG3, IVNS1ABP, FILIP1L, TNS3, FGL2, KLK11, HYOU1, SHB, BAG1, POLR2I, RIPK4, EFNA1, HLA-DPA1, FABP6, ANO1, SYNM,
AKR1B10, FBLN2, MTA1, TMEM204, ITGA6, GUCY1A1, SQLE, SETD5, ID1, TMPRSS11E, BEX3, FZD6, MAGEA4, SDHA, GALNT14, RHCG, SERPINB3, HECA, PLTP, CLTB, MKI67, SLIT2, PDGFRL, TCP1, FAM114A1,
SDHAP1, RAPGEF5, FBXL7, TIMP3, CXCL1, CALML5, SIRPA, SERPINB4, SIK1, TENT4A, SEMA3F, ARRB2, UBAP2L, PER1, PSMC3, PITX1, CLDN1, ZNF232, EPS8L2, VWF, SH3BP4, CHST15, ADH1B, STON1, HNRNPM,
BGN, ALDOA, ALDH3B2, RABAC1, HSPA4L, GAS6, SLC27A6, PSAP, FHL1, HYAL1, TACC2, PDAP1, RBPMS, TMEM176A, FGFBP1, MAEA, CLIC5, MCF2L, IFI16, KIF11, ABCC1, C1R, MMP3, SLC39A8

Decreased expression (250):
SLC5A6 TIMM22 NEFH HNMT SSBP2 PITX3 LGALS3 ENC1 IFI6 XIC PLAAT4 RGS4 MT1E CYP1B1 RPL36 GALNT1 TXNDC9 AKAP7 NPY LTF GLUD1 TRIB2 MT1G DIRAS3 SRGN
C1orf54 ANPEP MT1H PDGFC CNN3 GLIPR1 RPS27L SLC15A2 SCGB2A2 CTSG SERPINE2 RPA3 WT1 PAGE4 S100A4 SCGB1D2 ATP5MJ ARID4A SNRPG SPINK2 MT1F LSM5 ZNF652 LYRM4 ENPP1
DLK1 STEAP1 SLC4A4 OSBPL8 LBH CD52 MT1X RCAN1 CKS2 SPP1 THBS1 TRAPPC3 RPS5 EAF2 MT1HL1 TSNAX MYBPC1 NAT1 TOB1 TMEM158 TUBB2A HBD BAMBI GPN1 PPM1H
ATP5PD LY86 VTCN1 ZNF226 MARCKSL1 APOBEC3G LARS1 DCXR IFIT5 PENK ADH5 EPHA4 RGS2 NAV3 ATP8B4 COX5B COX7A2 NPC2 APOC2 SNAP25 PRG2 TGFBR3 GABRP COG7 GALC
IFITM1 COXFA4 PAK1IP1 ATP5MG TMEM106B SLC2A3 OAT AK4 TARP NUDT11 SKP1 FAM162A SLC44A4 GFAP ADD3 OLFM4 KCNE4 COMMD8 MICAL2 CHI3L1 SMYD3 UROD SELL ICAM2 E2F2
PLGRKT LY75 SSX2IP ACTA2 SCRG1 NXT2 LYN ATP8B1 KLK3 ATP6V1D RPS26 LGALS1 POLR2G CHN2 GREB1 ISG15 MXRA8 RNASE3 RNASE2 TMEM14B KRT10 MEAF6 AFP MS4A1 CA14
SCGB2A1 TMEM126B SLC16A4 SLC26A3 NSL1 ITM2A MS4A3 NDUFB1 NDUFA3 TIMM8B SELENOF GTF2H5 CGRRF1 COX7A2L CLEC11A PKIG BST2 LRRC17 ZNF329 APOD KRT23 PRKAR2B AMACR UQCR11 UCHL1
PLIN3 KLK2 CCK PMEL TCEAL1 BANK1 PADI2 ORC4 DNAJC12 C1D DDIT3 NOTCH2NLA PBLD IFIT3 AHSG MED7 PPIH IFIT2 COL4A5 SLC30A1 POLB SRC CCL5 COMMD9 FAIM
SMC1A HSD17B12 MAGT1 VPREB3 AZI2 MAMLD1 ITGB3BP METTL5 PTPN22 AGT ZNF93 PSPH PECR NANOG WASHC4 COX7B SMURF2 CTH COCH EEF1B2 CTSW CTBS OAS2 MCFD2 CHPT1
SAR1B RAMP1 CNTNAP2 TENT5C SEC14L2 NME5 RNF19B IL7R UXT ZNF586 CD3D PLIN2 ABCC4 PSMG2 MT2A PPP3CB CITED1 CHKB MRPL33 ACSF2 GLDC SPOP SRPX CSTA MRPL48
